Organism: Homo sapiens
Source: Harmonizome dataset LINCS L1000 CMAP CRISPR Knockout Consensus Signatures
Set type: gene perturbation
Association: gene-gene associations by differential expression of gene A following perturbation of gene B
Measurement: gene expression by L1000 assay

Increased expression (250):
FST, PDGFC, ZDHHC6, PRKAR2B, AMIGO2, TBC1D9, ARHGEF12, DEFB1, S100A8, TMT1A, KRT19, INSIG1, AKR7A2, ALOX5, HNMT, TACSTD2, CSTA, VAMP8, SERPINA1, DPYD, NUSAP1, RNASE1, TFRC, CENPU, CPVL,
TMEM106C, TFPI, MSMO1, DEGS1, SC5D, ANPEP, SLC3A1, RPA3, BAD, F13A1, RACGAP1, CD40, PLAAT4, ARHGAP29, IDH2, TBL1X, CNOT4, CXCL9, MMP9, AKR7A3, PTPN13, SMYD3, NVL, SPINT2, SPP1,
COMMD8, TEX30, CA12, SSX2IP, ATP5MG, DOCK4, HMGB2, MET, RRM2, WASF1, PRDX2, POLE2, ANXA4, ITGB3BP, RAB13, DENND1B, RAD23B, LTBP1, CNTN1, MAN1A2, MKKS, ZBTB18, NMU, MAOA, CHI3L1,
PPA2, LGR4, DEPP1, SDC4, NDUFA6, NUP50, CKS2, FAM3C, NELL1, CTSH, SLC39A8, GULP1, PLEKHF2, FLRT3, DYNLT1, GSTM3, RBBP8, PDCD10, LTF, PRKCI, FZD6, NHS, DEFA4, CSRP3, CHST2,
NPL, FAM120A, DCK, EFHC2, GNG10, CALD1, MS4A3, CDKN3, TM4SF4, EVI5, MS4A4A, FBXO28, CBX3, MEIS2, ANO10, CDK1, RBX1, SNRPG, RAMP1, EVI2A, SLC25A14, NCKAP1, DBF4, NDUFB5, MS4A6A,
DAPK1, ALG5, REG1A, METTL5, VTCN1, CCNE2, SPA17, PAXIP1, CLEC7A, EFEMP1, SLC7A7, CPM, PSMA2, INTS6, KIF14, CLGN, POLR2G, ATF1, MCUB, GINS1, IGFBP1, ECT2, RMI1, AURKA, S100A9,
DPM3, CITED2, PCLAF, BARD1, SSBP2, SDC1, GUCY1B1, CCDC85B, ADAM9, GALNT3, PBLD, ANKS1B, HMGN2, FCGR2B, PECR, CKAP2, FCGR2A, S100A2, COX7B, GARS1, SMC4, MMP1, ALB, PANK3, ENC1,
STK39, CAMP, CEBPA, HBZ, MCM6, ITFG1, TRAPPC2L, LAMP2, PBK, APIP, PMS1, GUCY1A1, CCL13, SLC31A1, ZWINT, ASAP2, HS3ST1, ABHD10, DEPDC1, PPP1R1A, HMMR, DDAH1, MB, PSD3, AIF1,
NPM3, TRMT5, CNIH4, CTNNAL1, SPTSSA, ADIRF, TOP1, PRUNE1, DMBT1, TMEM126B, MAD2L1, SRP9, PDLIM4, PUDP, KCTD12, SELENOP, DNAJC15, HMGN4, LYZ, VSIG4, RAB20, FEN1, FXYD2, NACC2, KLK7,
FCER1G, RFC3, CDKN2C, NME5, CETN2, CYBB, PRDX4, ANKRD49, MRPL57, RLIG1, PRDX3, ATP5MF, LTA4H, CTSV, DYNLT3, SH3GLB2, FPR1, SEC23A, RAD51AP1, FJX1, ODC1, TIMM8B, C2CD5, PPP3CA, CAPZA2

Decreased expression (249):
PUF60, USP7, POLG2, CCN2, LGALS3BP, FABP4, CEACAM5, APOD, TNNC1, IFI27, MYBPC1, TFF1, FBLN5, HSPA1A, MX1, HLA-B, TFF3, TAC1, TENT5A, RET, NR4A2, AKR1C2, COQ8A, EGR2, SLC12A2,
EDNRB, ABCA8, CEACAM7, TGFBR3, HMGCS2, AKR1C1, NPIPB3, OXTR, TTN, RGCC, KRT20, ACTA1, ABCB1, IL32, KLF4, PLPP1, JMJD6, CD36, GUSBP3, MVP, LMCD1, SYNGR3, CH25H, AGTR1, PDGFD,
HMOX1, CDH17, TPBG, PGAM1, AQP3, FXYD5, IKBKE, CEACAM1, MSX1, KLHL41, AKR1B10, HBB, ATP8A1, ABLIM1, DNAJB2, ABHD4, USP18, OAS1, FGFR1, IRF7, LRP4, NRCAM, TPM2, MT1X, GAB2,
EGR1, PTPRN2, TRIM22, SPON1, ECM1, FHL1, OASL, TRPA1, A2M, MYL1, OLFML2A, NEDD9, BIN1, IFIT1, CXCL5, MARCKS, MYL2, HSPA2, RNF125, LASP1, HSP90AA1, NTRK2, GRIA2, RGS1, ALDH1A1,
ATP8B1, CLCA4, PSMB8, CDKN1A, CXCL12, GPM6B, IFIH1, FOSL2, CRYAB, IFI44L, RABEP2, OAS2, PLA2G4C, GSTA4, IFIT3, SYT1, MFAP2, DLK1, HLA-F, ISG20, FOSB, FHL2, ATF3, ACTA2, SORBS1,
CKM, CLEC2D, TGFBI, CHGB, TUBB2B, SPOCK1, AQP1, FMOD, GPA33, FGB, HLA-A, DYNC1H1, LY6D, PDK4, SPARCL1, FGF9, GOLT1B, CREB3L1, UCHL1, TRIM36, APOLD1, IL20RA, COL15A1, SCRIB, TPM3,
OAS3, MAP7, SP100, ISG15, NR4A1, SMPX, SLC2A3, EGR3, MYOF, CALCA, HERC6, ABAT, FBXW12, ADGRG2, MAPRE2, IRS2, GSN, GPI, NID1, PTH2R, VAMP1, SLC2A1, C1S, AGT, MYOT,
DDX21, PTGER4, TCIM, EXOC7, TUBB2A, TNNC2, TCF7, ARL14, P4HA2, RGS16, FMO2, CCNA2, MT1F, RHOBTB3, H2BC12, MYH3, TMPRSS11E, TRIM16, ACTC1, H2BC5, XYLT1, ABCA6, TTC39A, RGS5, FGF13,
GAREM1, MYH2, FABP7, PCSK1, ZNF160, PHLDA1, SPATS2L, COG7, OXA1L, PACSIN3, ELAPOR1, PLCB4, GCLC, COL4A2, PIP, PRAME, LEF1, AKIRIN1, KYNU, QPRT, TACC1, MAGEA4, MBD1, CYC1, KLF6,
SWAP70, GTF2H3, TCP1, TNIP1, TRIP6, RIGI, CD83, COPA, HSPH1, AGR2, TMEM204, MAL, NFATC3, MAGEA3, TNFRSF21, ZG16, ITM2C, AHSA1, MMP3, ZMAT3, AKAP12, TARBP1, LRRC37A3, USP11

Gene set: RHOV
ras homolog family member V.  (NCBI Entrez Gene Database, 171177)
Link: https://ncbi.nlm.nih.gov/gene/171177
